Gene set: STRADB knockdown 96h A549
Species: Homo sapiens
Database: Enrichr library L1000 Kinase and GPCR Perturbations
Set type: genes differentially expressed after knockdown, knockout, mutation or overexpression of the named gene
Resource: https://clue.io/

Up-regulated or higher (300):
ABCC10, ACKR2, ADAM18, ADAMTS2, ADAMTS6, AFF1, AHDC1, ALDOC, ALPK1, AMELX, ANAPC10, ANO2, APBB3, APMAP, ARHGEF4, ATRX, AVP, AVPR1A, BAG4, BAIAP2L2, BCAP31, BCLAF1, BMAL1, BMP8B, BTC,
C1orf50, CA3, CALCOCO1, CAMK2B, CBFA2T2, CCDC33, CCDC81, CDC14A, CDX4, CFAP74, CGGBP1, CHD7, CHODL, CILK1, CKMT2, CMKLR2, CNR1, CNTN2, COL9A2, COX7C, CPSF4, CRACDL, CRTC1, CRYBA1, CTNNB1,
CUL9, CYLD, DDR1-DT, DENND4C, DENND6B, DIPK1A, DNAH17, DNAJC15, DNAJC17, DOCK9, DOP1A, DSC3, DST, DUOX2, ECI1, EDA, ELOVL5, ERN1, EVI5, F2RL2, FAM215A, FBXO22, FBXW4P1, FLRT2, FRAT2,
GABRA5, GADD45A, GARNL3, GATA2, GHITM, GLE1, GNAT2, GOLGA6A, GP5, GPR15, GPR173, GPX5, GRB2, GRB7, GRM8, H2AC6, H2BC11, H2BC6, HABP4, HADHB, HAP1, HBE1, HES2, HHEX, HMBOX1,
HNRNPC, HRH4, IDI2-AS1, IFNA7, IGF2R, IKZF1, IL20RA, IL9R, INTS8, ITGA8, ITIH2, JAK2, JPH2, KAZN, KCNB2, KCNIP2, KCNN3, KHDC1L, KIR3DS1, KLF3, KLHL24, KLHL35, KLK10, KRTAP1-3, KRTAP2-4,
KRTAP4-7, KRTAP9-9, L3MBTL1, LAMA2, LAMB4, LARP7, LBP, LINC00574, LOC100127886, LOC100287590, LOC100508797, LOC647070, LRP1B, LRRC19, LRRC3, MB, MCFD2, MDK, MECOM, MED14, MGC2889, MIR622, MMP27, MRPL41, MSH4,
MST1L, MYB, MYL12A, MYOM1, MYT1, NABP1, NADSYN1, NANOG, NBR2, NCR1, NDUFA10, NLGN4Y, NOL3, NPBWR2, NR2C1, NR6A1, NRAP, NRDE2, NUSAP1, ODAD2, OGA, OGFR, OPRM1, OR12D3, OR2S2,
OSBPL11, PACC1, PARD6B, PCDH17, PDCD1LG2, PDE6H, PDLIM3, PDPK1, PGRMC2, PHKB, PI4K2A, PIK3C2B, PIK3CB, PLA2G2E, PLA2G2F, PLEKHF2, PLSCR2, PLXNB1, PMFBP1, PPIP5K1, PPY2P, PRKAA2, PRLR, PSG1, PSMB10,
PTGIS, PTH, PTTG2, RAB40AL, RABGGTA, RAD17, RAD51D, RAPGEF3, RAPSN, RAVER2, RBFA, RECK, RGS19, RIPK2, RNF208, RPL5, RPS16, RPS20, RREB1, RSPH14, RXFP3, SAT1, SDHD, SEC31A, SEPTIN4,
SHH, SIKE1, SIRT7, SLC12A4, SLC23A2, SLC25A30, SLC29A2, SLC4A5, SLC6A2, SLITRK3, SMG1, SMG7, SOS2, SP100, SPINT1, STK38, SUGP1, SUPT7L, TAAR5, TACR3, TAPT1, TAS2R10, TAS2R13, TAS2R14, TAS2R7,
TBC1D22B, TDRD3, THEMIS2, TIMM8A, TMEM143, TMEM94, TNP2, TNR, TREM1, TREX1, TRIB2, TSC22D3, TTC22, TTTY2, TXNIP, UBFD1, UBR5, UFL1, UNC5C, UPB1, UQCRB, USH2A, USP34, VCX2, VN1R1,
VPS13D, VPS33A, VPS8, VSIG4, WDR25, WDR73, WNT1, WNT3, WRNIP1, XRCC4, YWHAH-AS1, ZBED4, ZC3H7B, ZMAT5, ZNF211, ZNF221, ZNF277, ZNF287, ZNF41, ZNF467, ZNF471, ZNF492, ZNF7, ZNF81, ZNF816

Down-regulated or lower (300):
TRIM3, NPAS1, MAP3K10, PGK2, TUBG2, CIAO1, DEF6, ABCB8, EPS8, CRYBB2, CAPN10, LOC100507630, NCLN, H2AX, TRMO, KLHDC10, RPAP1, LILRA6, PSMD8, NSL1, RPS27, RMND5B, CEMP1, UBQLN3, RAB4B,
RER1, ZSWIM8, UNC13B, TNFRSF21, KCNC4, HTR5A, KLF8, BCHE, ACTN4, ATP8B3, LMNA, SEMA4F, PICALM, CRYBA2, HCFC1, SLC7A8, STOML2, LYPLA2P1, CTDP1, SLC38A2, SARS2, ABCB1, RPLP1, CRYGC, ZWINT,
TBK1, MMP25, RAD51AP1, GJC1, GNPTAB, KIR2DL2, GDAP1L1, TAOK2, RANBP2, SNAPC2, APOBEC1, ENTPD2, SMARCD1, EEF1G, SPCS1, MGAT2, STAG2, NOX3, ATP1B1, MAP4K2, BCKDK, SLC5A5, ORC2, ITGAL, GDF15,
CHRNA6, HDAC7, NIF3L1, ENTPD6, NOL9, PRSS3, COX10, PHB2, HTR6, TIMM22, RPL30, PFN1, CPD, CCNB1, PSMC3, EXOG, ACTG1, PIEZO1, TXNRD1, NME1, NR1H4, PSD, JTB, POFUT1, RFC4,
DYNC2LI1, EMC1, HNRNPUL2, CSF3, MNX1, PHF7, SHBG, HGC6.3, RHOQ, DGKQ, CH25H, KAT8, TACC1, NPM3, SMAD6, RAB1B, WNK1, PSMB6, TONSL, BRF1, FNDC8, MBL1P, GPR31, PNLIPRP2, FUZ,
PLK4, IGHG1, B3GNT2, DHPS, ADM, DCLRE1B, PEX10, CABP2, AARS1, LOC100129648, PSMD1, RPL19, MTHFR, ZNF212, MKRN3, FASTKD3, CFTR, FOXB1, PFDN1, SH2D1A, ACKR5, PRR34, SF1, VAPB, GSTM2,
INPPL1, SYNGR4, UCP3, HUNK, ARID4B, MED8, SLC35C1, TPI1, KIF25-AS1, CALM2, ENDOU, ZNF764, PACSIN2, SLC13A2, TOMM40, ANK1, FGF16, C11orf16, NPRL2, SLC52A1, FOXE3, PRKAB1, RAD54L2, NT5E, KLK12,
GSTT4, IKZF4, ICMT, CCIN, FOXM1, AKAP4, RPP14, RPS23, NLE1, HERC3, CAND1, MYO1C, ALKBH1, CENPO, BCL2L11, TKT, TUBA4A, LOC100506469, PPRC1, NUCLEOLIN, ACTR5, CFL1, TRPM8, FAM174B, PROCR,
CLN6, TSC1, ALOX12, GPT, NCAPD3, BTBD7, FAM106A, NAA15, MADCAM1, SPHK2, PLEKHM1, UTP20, POU6F1, PKP1, C1QBP, PNLIP, SS18L2, ORC5, PSMB5, PRSS23, ASF1B, ZFR2, DR1, GPR19, ATG13,
PPEF1, RTF2, BORCS6, METAP2, SMG5, POLD2, WDR12, AMMECR1, ARL8B, IPPK, DTYMK, AMBRA1, C11orf24, SYDE1, CALCA, GLRA1, RAD51C, LIMK1, MTIF2, NDUFA9, AK2, C11ORF48, P3H3, MMP14, OTUD3,
HOXC11, DOCK10, RPL13P5, BCL3, RPS29, PCLAF, CPA2, DPF3, METTL1, BCL2L2, IL17RC, NUP107, MBD3, NDEL1, APEX1, DBNDD1, SOCS1, MELTF, RTL8A, ARNT, ZNF408, HIRIP3, CYP2A7P1, SEC24C, MLL4,
IQSEC1, TOR1A, PNMA2, SPTLC1, MIS18A, TSC22D4, ITGA10, LOC80054, LRAT, CSN3, ULBP2, PLCB2, KIAA1661, PGRMC1, SHMT2, RDH8, TYMS, SCARB1, TRAF2, SPEF1, ZFP37, CEP97, RPL7A, TNFSF12, PHOX2B
